Organism: Homo sapiens
Source: Enrichr library LINCS L1000 Chem Pert
Set type: genes differentially expressed after treatment with a drug or compound
Resource: https://clue.io/

Up-regulated or higher (89):
KIF20A, PDIA3, GADD45A, CCN2, COCH, FOLR1, TBC1D9, EGR1, NMU, PNN, HBD, NCF1C, PRKAR2B, FST, H2AC6, PNISR, MICALL2, TCL1A, PHLDA2, CD24, CSRP2, OBSL1, PRRC2C, BIK, CRELD2,
PHLDA1, RGCC, RARRES1, NTS, ZNF91, RNASET2, IL7R, H2BC8, FOSL1, TARP, AOC3, RELB, CRYBG1, NKTR, AMDHD2, MAP3K5, MTA1, TNFRSF12A, H2BC21, H3C10, STAR, GPM6A, CHAC1, BLNK, ABAT,
NT5E, AURKA, FGF13, DEFA4, PIEZO1, QRSL1, H2BC5, AKAP8L, BAG2, NELL2, H1-2, RABEP2, GALNT7, H2BC7, RPS6KA2, GATA6, CEACAM6, PLK2, TUBB2A, H2BC12L, P3H2, CCN1, MTSS1, TMEM158, PLCG2,
H2BC4, RBM25, H3-3B, CLASRP, PCDH9, COL18A1, AZGP1, CST7, TPM1, IGHM, DKK1, ALOX5, TENT5A, ARL4A

Down-regulated or lower (103):
AHNAK2 AKR1C3 ARMCX2 ASRGL1 ATP6V1D B4GALT5 BET1 BEX3 BICC1 C1S C3 CA12 CADM1 CCNE2 CCNF CDCA4 CDK1 CDK2 CHEK2 COPS7A CTSB CTSK CXCL14 DEPTOR DLD
DNAJB1 DPT DPYD DTL ECHDC3 EIF2AK2 ENO2 ESR1 FIS1 FNBP1L GINS1 GNPDA1 GPNMB HILPDA HNRNPH2 HSPA1A IDH1 IFI27 IFI44L IFIT1 IGFBP4 IGFBP5 KRT15 LOC100505650 LRIG1
LSM4 LXN MAFF MAP2K6 MBP MDFIC MELK MFAP5 MREG MSLN MTHFD2 MUC16 MUC5B MXRA5 NAMPT NEDD4L NET1 NLRP2 NUSAP1 PACSIN3 PDGFRL PLAT PMM1 PTGES QPCT
RAD51AP1 RETREG1 RNASE4 RRM2 SOX4 SPINK1 SST STAT1 STXBP2 TCEAL9 TFAP2A TFF3 TFPI2 TMEM164 TMEM176B TMEM243 TNS3 TOP2A TP53 TSPAN6 TXNDC9 UBE2A UBE2C UCP2 VIM
WEE1 WFDC2 ZWINT

Gene set: LJP007 MCF7 24H-tivantinib-0.37
